Organism: Homo sapiens
Source: ChEA3 benchmark signatures
Content: genes that go up after a single transcription factor is knocked out, knocked down or overexpressed (GEO study)

Genes (244):
ACTA1 ACTB ACTC1 ACTG1 ADD3 ADM AGL ALDH1A3 ALDH2 ANKMY2 ANP32B ANXA2 ANXA2P2 ANXA3 ANXA5 ANXA6 APLP2 APOA1 APOA2 APOC1 APOE ARF4 ARL6IP1 ARPC2 ARPC3
ATP1B1 ATP5MK BAMBI BMP2 BNIP3 CALM2 CAP1 CAPN2 CAPNS1 CCDC167 CCKBR CCNG1 CD63 CD81 CD99 CDC42EP3 CDH2 CER1 CFL1 CKB CLIC1 CLTRN CNN3 COL4A1 COL4A2
COLEC12 CSRP1 CST1 CST2 CST4 CTSL CTSV CXCR4 CYP26A1 DAD1 DCAF6 DHCR24 DNAJC15 DSP DSTN DYNLL1 DYNLT3 EEF1A1 EEF1A1P9 EEF1G ENC1 ENO1 EOMES EPCAM EPSTI1
ERRFI1 ERVH48-1 FABP5 FERMT2 FLRT3 FN1 FOXQ1 FSCN1 FST FTH1 FTH1P5 FZD5 GASK1B GATA6 GATM GJA1 GLIPR2 GNAS GNG5 GSTP1 GTF2IP1 HAS2 HIGD1A HNRNPA1P10 IDH1
IFITM1 IFITM2 IFITM3 IGFBP2 IGFBP6 ISG15 ITGAV JUP KRT18 KRT19 KRT8 LAMB1 LAPTM4A LAPTM4B LBH LEFTY2 LGALS1 LINC00261 LINC00458 LRIG3 MAGED1 MDK MEST MGST2 MRPL22
MT-CO1 MT-CO2 MT-ND4 MXRA5 MXRA7 MYADM MYL4 MYL6 MYL7 MYL9 MYOF NBPF11 NBPF14 NBPF15 NBPF9 NCOA4 NDUFAB1 NFKBIA NLRP2 NPC2 NPPB NPTN NQO1 NUDT4 OTX2
P4HB PALM2AKAP2 PAPSS1 PDHB PDLIM1 PFN1 PGM1 PKM PODXL PPIB PRDX1 PRODH PRR13 PRXL2A PSMA6 PTGR1 PTTG1IP RAB15 RAB1A RBM24 RGS5 RHOBTB3 RHOC RNASE1 RNASEK
RNF11 RPL19 RPL21 RPL23A RPL28 RPL32 RPL34 RPL41 RPL9 RPLP0 RPS11 RPS13 RPS17 RPS18 RPS19 RPS23 RPS26 RPS27 RPS3 RPS3A RPS4X RPS5 RPSA S100A10 S100A11
S100A13 S100A14 S100A16 S100A6 S1PR3 SAT1 SDCBP SEC31A SELENOS SELENOT SERINC3 SERPINB9 SERPINE2 SERPINH1 SFRP1 SLC2A14 SLC2A3 SLC3A2 SLC7A5 SLC7A7 SLCO2A1 SPARC SPINT2 STC1 TAGLN
TAGLN2 TBCA TCEAL9 TMEM123 TMEM150C TMSB10 TMSB4X TNNC1 TOMM20 TPT1 TSPAN13 TUBA1A TUBA1B TUBA1C UBA52 VAMP8 VIM YPEL5 YTHDF1

Experiment: SOX17 OE HUMAN GSE10809 CREEDSID GENE 151 UP
